Organism: Mus musculus (genes given as human orthologs)
Source: Harmonizome dataset RummaGEO Drug Perturbation Signatures
Set type: drug perturbation
Association: gene-drug perturbation associations by differential expression of gene following drug perturbation
Measurement: gene expression by RNA-seq

Increased expression (16):
ITM2B SCARA5 CYP26B1 MXD4 PARP14 ACE VSIR RGS2 BTG2 COL6A1 IRF7 ABCA1 NLRP10 KDM7A RNASE4 NOTCH1

Set: GSE166315_1_v_3_docetaxel_mouse
empty vector rescued integrin î²3 kockout pymt bo1 cells treated dmso rep [b3ko strain background c57bl/6 murine breast cancer (luminal b like) {beta}3 knockout retroviral rescue (pmx) 24hr vs signaling mutant rescued integrin î²3 kockout pymt bo1 cells treated dtx rep [b3ko db3 strain background c57bl/6 murine breast cancer (luminal b like) {beta}3 knockout retroviral rescue deficient construct (îx94î²3) 10nm docetaxel 24hr (RummaGEO, )
Study: GSE166315
Link: https://rummageo.com/term-search?q=GSE166315
